Set: CPC014 MCF7 6H-15-delta prostaglandin j2-10.0
Species: Homo sapiens
Database: Enrichr library LINCS L1000 Chem Pert
Set type: genes differentially expressed after treatment with a drug or compound
Resource: https://clue.io/

Up-regulated or higher (34):
- AASS (aminoadipate-semialdehyde synthase)
- ABCA1 (ATP binding cassette subfamily A member 1)
- ACAA2 (acetyl-CoA acyltransferase 2)
- ADAM17 (ADAM metallopeptidase domain 17)
- ADH5 (alcohol dehydrogenase 5 (class III), chi polypeptide)
- ANKRD12 (ankyrin repeat domain 12)
- AQP8 (aquaporin 8)
- BNC2 (basonuclin zinc finger protein 2)
- C11ORF48
- CAT (catalase)
- CD81 (CD81 molecule)
- CLN3 (CLN3 lysosomal/endosomal transmembrane protein, battenin)
- DICER1 (dicer 1, ribonuclease III)
- EP300 (EP300 lysine acetyltransferase)
- ERGIC3 (ERGIC and golgi 3)
- ERLIN1 (ER lipid raft associated 1)
- HSP90B1 (heat shock protein 90 beta family member 1)
- HSPH1 (heat shock protein family H (Hsp110) member 1)
- KCND3 (potassium voltage-gated channel subfamily D member 3)
- LOC100170939
- LOXL1 (lysyl oxidase like 1)
- MAP2K4 (mitogen-activated protein kinase kinase 4)
- MAP2K7 (mitogen-activated protein kinase kinase 7)
- MBNL2 (muscleblind like splicing regulator 2)
- MELK (maternal embryonic leucine zipper kinase)
- METTL4 (methyltransferase 4, N6-adenosine)
- NOC2L (NOC2 like nucleolar associated transcriptional repressor)
- PKLR (pyruvate kinase L/R)
- PTK2B (protein tyrosine kinase 2 beta)
- RPAP1 (RNA polymerase II associated protein 1)
- SH3BP5 (SH3 domain binding protein 5)
- SNHG20 (small nucleolar RNA host gene 20)
- XYLB (xylulokinase)
- ZNF586 (zinc finger protein 586)

Down-regulated or lower (18):
- DNAH6 (dynein axonemal heavy chain 6)
- SPAG7 (sperm associated antigen 7)
- FBXO11 (F-box protein 11)
- BLNK (B cell linker)
- GNB1L (G protein subunit beta 1 like)
- GPD2 (glycerol-3-phosphate dehydrogenase 2)
- PDE4DIP (phosphodiesterase 4D interacting protein)
- ATP2A3 (ATPase sarcoplasmic/endoplasmic reticulum Ca2+ transporting 3)
- CCDC40 (coiled-coil domain 40 molecular ruler complex subunit)
- ARHGAP33 (Rho GTPase activating protein 33)
- TMEM97 (transmembrane protein 97)
- HBB (hemoglobin subunit beta)
- HESX1 (HESX homeobox 1)
- GPR88 (G protein-coupled receptor 88)
- GABBR2 (gamma-aminobutyric acid type B receptor subunit 2)
- NUMA1 (nuclear mitotic apparatus protein 1)
- CD3G (CD3 gamma subunit of T-cell receptor complex)
- CCDC33 (coiled-coil domain containing 33)
